Organism: Homo sapiens
Source: Enrichr library RNAseq Automatic GEO Signatures Human
Set type: genes differentially expressed between conditions of a GEO RNA-seq study

Up-regulated or higher (250):
A1CF, ABCB1, ABCB6, ABCC6, ABCD1, ABHD4, ABHD8, AC009014.3, ACOT11, ADAMTS15, ADGRB1, AIF1L, AJM1, AJUBA, AKIRIN2, AKR1B10, AL135787.1, ALDH1A1, ALDH1L1, ALDH1L2, ALDH5A1, ALDH8A1, ALKBH7, AMOTL2, ANKRD1,
ANKRD13B, AP1M2, AP5B1, ARHGEF17, ATOH8, BCAM, BICDL1, C1QL1, C8orf82, CASTOR2, CBS, CCND2, CDH24, CHMP2B, CLCN7, CLIC4, CLIP2, CREBZF, CRIM1, CRIP2, CRYAB, CTXN1, CUX1, CX3CL1, CXXC5,
CYP4F11, DAB2, DBP, DCP2, DHCR7, DLL4, DNAJC22, DNM1, DNMT3B, DOCK8, DSC2, DYRK1B, EGR1, ENTPD5, EPHX1, ERBB3, F8A2, FAAH, FAM8A1, FECH, FGFR2, FGFR3, FN1, FOXD1, FTH1,
FTO, FZD1, FZD5, FZD7, GAA, GABARAPL1, GALM, GAS2L1, GATA2, GCLC, GK, GLIS2, GLYCTK, GOLGA4, GPNMB, GPR137B, GPT, GRB7, GRINA, HACE1, HDAC6, HIP1R, HIPK3, HMOX1, HOGA1,
HPN, HSPG2, ID1, ID3, ID4, IER5L, IGFBP3, IGFBP4, IMPA2, INAFM1, IRF2BP1, IRS2, IVNS1ABP, JUND, KBTBD11, KIF26A, KLHL24, KMT5C, LIMCH1, LITAF, LRP11, LRP2, LRP4, LRRC26, LY6E,
MAN1A1, MAP2, MAST4, MDGA1, METRNL, METTL9, MLLT1, MME, MPC2, MRPL34, MSC, MT1X, MTUS1, MYLK, NEB, NEFL, NEU1, NINJ1, NOTCH3, NR0B1, NR2F2, NRSN1, NUPR1, OSGIN1, PALLD,
PALM, PALS2, PAX2, PCDH7, PCYT2, PDZD8, PEG10, PHGDH, PHKA2, PHLPP1, PIK3R2, PKN1, PLXND1, PNPLA2, PRAG1, PRR5, PSAT1, PTAR1, PTBP3, PTGR1, PURA, QPRT, RAB17, RAB40B, RAP1GAP,
RAP2B, RAPGEF2, RDH5, REPIN1, RGL1, RNF217, RORA, RP11-958N24.1, RP5-1187M17.10, RUFY3, SAMD11, SBF1, SCD, SDC2, SEMA6B, SERPINF2, SESN3, SFRP4, SGPP1, SH3BP5, SHANK3, SHROOM2, SLC22A5, SLC26A1, SLC29A4,
SLC37A4, SLC47A1, SLC6A13, SLC7A11, SLC7A5, SLC7A6, SLC9A3, SLCO4C1, SMAD6, SMAD9, SMO, SNX30, SOX6, SOX8, SPATA13, SPON2, SREBF1, SSBP3, STOM, STS, SULF2, SYNE2, SYNM, TCEA2, TLCD2,
TLCD4, TMT1A, TP53, TP53I13, TPRN, TSKU, TSPAN33, TSPAN7, TTC28, TWSG1, UAP1L1, UGDH, ULK1, UNKL, VASN, WTIP, WWC3, ZBED3, ZDHHC23, ZFHX3, ZFP36L1, ZFP41, ZNF358, ZNF652, ZNF704

Down-regulated or lower (250):
TRIM26, PHC2, MAPKAPK3, TMEM64, CORO2B, RPL26, CLDN1, TMEM183A, CCND1, FA2H, SHISAL1, MTRNR2L6, MORC4, LIF, MEGF6, IREB2, OSMR, MACF1, PAX8, TRIM25, KPNA2, FLNC, FLNA, HMGCR, PYGL,
CHD7, POLR1G, SOAT1, ITGA6, PHLDA1, LMNA, GALE, CAP1, PLIN3, RPL34, RPL12, RPL39, S100A13, FDPS, UGP2, RASSF2, RPL9, BTN2A1, MPRIP, PSD3, KIF3B, HK1, PPIB, EPAS1, RPS3,
RASSF3, DAZAP2, RACK1, RAPGEF3, BAZ1A, DHRS7, SF3B6, MVP, PAQR5, TM4SF1, NCAPD2, STK40, PLAU, PXN, VCL, MRPL35, SLC29A1, PRR11, STK39, CDK6, RPS15A, KCNK3, TMEM245, SF3B3, PLEC,
SIRPA, ITPR3, GAN, AKAP12, TUBA1C, TXNIP, KLF10, TNS1, MICAL2, RPL23, ABTB2, CGNL1, TUBA1B, BCKDK, TUBB4B, ARHGAP26, PVR, AFAP1L1, WNT7B, ITGB3, HSP90AB1, EPHA2, PHLDB2, SNX9, RPS10,
ANGPTL4, CDKN1C, ALCAM, RALB, MTRNR2L8, S100A10, DMKN, BZW1, TRIM55, ITPR1, SRRM1, MYL12A, TM4SF19, RPL11, NKIRAS2, RPS18, EFHD2, TTF2, CCNF, KIF2C, SH2B3, NCEH1, JPT1, ETS1, EVA1A,
AP3S1, PHLDA2, NT5E, HMGA1, CDCP1, RPL36A, TGFA, SQOR, MAP4K4, DFFA, MEAK7, CLIC1, NFIB, CUL1, DUSP6, TUFM, CMTM7, LPCAT1, PRDX6, TACC3, PODXL, RPL38, RPL24, ITGB5, SLC2A2,
PADI3, EHBP1L1, DNMT1, KRT18, CDC20, CAV1, MLKL, DCBLD2, TP53BP2, DSG2, SLC25A39, PLEKHA1, RRM2, NAV2, ANXA2, ETV5, HSPA8, RPL35A, MAP2K3, NAT10, AFDN, ITGA3, ARL4C, TCF12, MYEOV,
MCM6, PLAUR, SLCO4A1, SPATS2L, ERRFI1, PRR14L, DNAJC7, SYNJ2, PTGS1, IARS2, SEMA4B, NRP2, DSN1, CCT2, CAPN2, DNAAF9, RPL7L1, SHISA2, RACGAP1, CDCA7, RPL27, S100A2, PALM2AKAP2, CCNB1, AHNAK,
LONP2, DNAJC2, HAS3, PRKAG2, SNX33, ERGIC1, RIN1, YWHAZ, UCHL5, SVIL, SMTN, BZW1P2, MTRNR2L11, RPS3A, TIMP1, FOSL1, ABR, RPS6, AHNAK2, TMEM158, TNFRSF10A, SIKE1, S100A16, SNRPD3, HMGA2,
GLO1, CCT7, ERLIN1, GRAMD4, SEMA3C, EEF1G, UBASH3B, ALDH2, ARPC2, RPL7, SKA2, RIF1, PTPRD, KIRREL1, RPS7, GPRC5A, IER3, WDR5, ODC1, CLDN2, RPS17, MTRNR2L1, NT5C3B, TJP2, RPL37

Gene set: Sequencing M6A Fto Ccrcc GSE139123 1
Study: GSE139123
